Set: Gallic acid_SW48
Species: Homo sapiens
Database: Harmonizome dataset Tahoe Therapeutics Tahoe 100M Perturbation Atlas
Description: Gallic acid perturbation in SW48 cell line (Tahoe Therapeutics)
Set type: drug perturbation
Association: gene-drug perturbation associations by differential expression of gene following drug perturbation
Measurement: gene expression by RNA-seq

Increased expression (100):
LMO7, ITGA2, AREG, LAMC2, HSP90AB1, PLAUR, HSPA8, ITGB1, LAMB3, FAT1, ANXA1, EGFR, NPM1, RPL3, ITPRID2, PDE4B, DSPP, NR4A2, FHL2, EEF2, AHNAK, LOC102724023, RPS2, TSC22D2, DUSP4,
EZR, ARHGAP42, SPRED2, MAN1A1, YWHAZ, EVA1C, GCLC, SFPQ, EIF3A, MYO5B, YAP1, KLF6, P4HA1, RPS12, USP6NL, DNAJC5, ENO1, TAX1BP1, HNRNPA1, RNF43, ERRFI1, RPS3, MT2A, TXNRD1, MT1X,
ST14, EGLN1, SNX9, HSPA5, KIF5B, SLC5A3, POTEF, MACF1, TES, DPY19L1, KCNK1, DSCAM, YBX1, PDIA6, TMEM41B, MYL6, FZR1, KMT2C, NUP58, TOP1, MYH9, ARL5B, JUN, MPZL3, SYAP1,
RPL4, PPP1R15A, RPL26, MPP2, DCLK1, CSNK1A1, OSBPL10, RAD21, CPEB2, GPAT3, ERO1A, CTSB, TOP2B, SLTM, ARL6IP1, TGFBR2, RPL23, CLDND1, MAP4K4, CTNNB1, AGTPBP1, SMC3, NFKBIA, BAZ1B, GPX4

Decreased expression (100):
IMMP2L, FHIT, RAD51B, CD36, FRAS1, IER3, PTMA, RPL35A, GAPDH, RPS6, CUX1, CCSER1, GPHN, CD55, FLOT1, HDAC2, AGAP1, VCL, SCD, TPT1, RPS29, EXOC4, RPS23, HMGA2, RPS24,
EGR1, RPL34, MTAP, ZCCHC7, DIAPH2, RPS25, RPL31, CTDSPL, MTHFD1L, PHF14, DENND1A, PARD3, SKAP1, TRAF3, MGAT5, SLCO1B3-SLCO1B7, SMYD3, SYNE2, PRELID2, IGFBP3, RPS13, ATP5F1B, HNRNPA2B1, MCU, HLA-B,
FNDC3B, SETD5, CMSS1, ANKRD17, HSPD1, GPRC5A, TTC3, SBF2, AOPEP, VTI1A, EHBP1, BPTF, ITGB4, UBAP2, SERPINB1, PATJ, ZBTB7C, COMMD10, RPLP2, NF1, TBC1D5, SPIDR, TENM3, RPS8, ARHGEF3,
KRT18, EIF4G3, SUPT3H, RPL5, THSD4, TMEM123, FAF1, KANK1, SERINC5, GLCCI1, AP3B1, RPS10, MAML3, MARK3, USP34, SNTB1, TAS2R14, PTPRG, ASH1L, PRKDC, EFNB2, RPL7A, FTH1, HMGA1, CCND1
